# ETC-206_CFPAC-1

Organism: Homo sapiens
Source: Harmonizome dataset Tahoe Therapeutics Tahoe 100M Perturbation Atlas
Set type: drug perturbation
Association: gene-drug perturbation associations by differential expression of gene following drug perturbation
Measurement: gene expression by RNA-seq

ETC-206 perturbation in CFPAC-1 cell line (Tahoe Therapeutics)

Increased expression (100):
- MT2A (metallothionein 2A)
- B2M (beta-2-microglobulin)
- APLP2 (amyloid beta precursor like protein 2)
- EIF1 (eukaryotic translation initiation factor 1)
- ENO1 (enolase 1)
- HSP90AB1 (heat shock protein 90 alpha family class B member 1)
- HSP90AA1 (heat shock protein 90 alpha family class A member 1)
- BNIP3 (BCL2 interacting protein 3)
- FTH1 (ferritin heavy chain 1)
- LOC102724023 (glutamine amidotransferase class 1 domain containing 3B)
- IFI27 (interferon alpha inducible protein 27)
- SERPINA1 (serpin family A member 1)
- MT1E (metallothionein 1E)
- RPL23 (ribosomal protein L23)
- ATP1B1 (ATPase Na+/K+ transporting subunit beta 1)
- KRT19 (keratin 19)
- CP (ceruloplasmin)
- LDHA (lactate dehydrogenase A)
- RPS3 (ribosomal protein S3)
- PABPC1 (poly(A) binding protein cytoplasmic 1)
- RPS8 (ribosomal protein S8)
- PPP1R15A (protein phosphatase 1 regulatory subunit 15A)
- MYL6 (myosin light chain 6)
- GBP2 (guanylate binding protein 2)
- PARP14 (poly(ADP-ribose) polymerase family member 14)
- POTEF (POTE ankyrin domain family member F)
- ZFP36L1 (ZFP36 like 1 zinc finger CCCH-type)
- HLA-A (major histocompatibility complex, class I, A)
- BZW1 (basic leucine zipper and W2 domains 1)
- LCN2 (lipocalin 2)
- APP (amyloid beta precursor protein)
- SYNE2 (spectrin repeat containing nuclear envelope protein 2)
- MCL1 (MCL1 apoptosis regulator, BCL2 family member)
- ISG15 (ISG15 ubiquitin like modifier)
- NPM1 (nucleophosmin 1)
- TFPI (tissue factor pathway inhibitor)
- SPTBN1 (spectrin beta, non-erythrocytic 1)
- RPL3 (ribosomal protein L3)
- EEF2 (eukaryotic translation elongation factor 2)
- NTN4 (netrin 4)
- IFIT3 (interferon induced protein with tetratricopeptide repeats 3)
- HLA-B (major histocompatibility complex, class I, B)
- PCBP2 (poly(rC) binding protein 2)
- SP100 (SP100 nuclear body protein)
- PLAU (plasminogen activator, urokinase)
- RPL4 (ribosomal protein L4)
- TMSB4X (thymosin beta 4 X-linked)
- HDAC9 (histone deacetylase 9)
- IFITM1 (interferon induced transmembrane protein 1)
- ADAR (adenosine deaminase RNA specific)
- VIM (vimentin)
- CFB (complement factor B)
- RPL19 (ribosomal protein L19)
- HNRNPA1 (heterogeneous nuclear ribonucleoprotein A1)
- FTL (ferritin light chain)
- RPL37A (ribosomal protein L37a)
- RPS12 (ribosomal protein S12)
- OPTN (optineurin)
- RACK1 (receptor for activated C kinase 1)
- NRIP1 (nuclear receptor interacting protein 1)
- LAMB3 (laminin subunit beta 3)
- COXFA4L3 (cytochrome c oxidase associated subunit FA4L3)
- HSPA8 (heat shock protein family A (Hsp70) member 8)
- MX1 (MX dynamin like GTPase 1)
- TGM2 (transglutaminase 2)
- KPNB1 (karyopherin subunit beta 1)
- IFI6 (interferon alpha inducible protein 6)
- BICC1 (BicC family RNA binding protein 1)
- YBX1 (Y-box binding protein 1)
- MT1X (metallothionein 1X)
- TXNIP (thioredoxin interacting protein)
- TBC1D8 (TBC1 domain family member 8)
- ALCAM (activated leukocyte cell adhesion molecule)
- RPLP1 (ribosomal protein lateral stalk subunit P1)
- NFE2L2 (NFE2 like bZIP transcription factor 2)
- TACSTD2 (tumor associated calcium signal transducer 2)
- BCL9L (BCL9 like)
- SEMA3C (semaphorin 3C)
- HSPD1 (heat shock protein family D (Hsp60) member 1)
- SRRM2 (serine/arginine repetitive matrix 2)
- PLK2 (polo like kinase 2)
- WWTR1 (WW domain containing transcription regulator 1)
- NFE2L1 (NFE2 like bZIP transcription factor 1)
- HIVEP2 (HIVEP zinc finger 2)
- TNIP1 (TNFAIP3 interacting protein 1)
- IFITM3 (interferon induced transmembrane protein 3)
- ACTG1 (actin gamma 1)
- STAT1 (signal transducer and activator of transcription 1)
- RPL37 (ribosomal protein L37)
- ARHGAP42 (Rho GTPase activating protein 42)
- RPS2 (ribosomal protein S2)
- IFI44L (interferon induced protein 44 like)
- EIF4A1 (eukaryotic translation initiation factor 4A1)
- C3 (complement C3)
- NR3C1 (nuclear receptor subfamily 3 group C member 1)
- CALM1 (calmodulin 1)
- ENO2 (enolase 2)
- SFTPA2 (surfactant protein A2)
- EIF2AK2 (eukaryotic translation initiation factor 2 alpha kinase 2)
- PDZD8 (PDZ domain containing 8)

Decreased expression (100):
- NDRG1 (N-myc downstream regulated 1)
- DTNA (dystrobrevin alpha)
- FNDC3B (fibronectin type III domain containing 3B)
- TANC2 (tetratricopeptide repeat, ankyrin repeat and coiled-coil containing 2)
- HSPA5 (heat shock protein family A (Hsp70) member 5)
- ERO1A (endoplasmic reticulum oxidoreductase 1 alpha)
- MAML2 (mastermind like transcriptional coactivator 2)
- FUT8 (fucosyltransferase 8)
- FLNB (filamin B)
- SPAG9 (sperm associated antigen 9)
- GRB10 (growth factor receptor bound protein 10)
- IGFBP3 (insulin like growth factor binding protein 3)
- ELL2 (elongation factor for RNA polymerase II 2)
- KANSL1 (KAT8 regulatory NSL complex subunit 1)
- CD55 (CD55 molecule (Cromer blood group))
- AKAP13 (A-kinase anchoring protein 13)
- DCBLD2 (discoidin, CUB and LCCL domain containing 2)
- LAMC2 (laminin subunit gamma 2)
- MEF2A (myocyte enhancer factor 2A)
- NCKAP5 (NCK associated protein 5)
- UBC (ubiquitin C)
- WSB1 (WD repeat and SOCS box containing 1)
- INPP4B (inositol polyphosphate-4-phosphatase type II B)
- PARD3 (par-3 family cell polarity regulator)
- ACTN4 (actinin alpha 4)
- LMO7 (LIM domain 7)
- ARHGAP26 (Rho GTPase activating protein 26)
- SAMD4A (sterile alpha motif domain containing 4A)
- F3 (coagulation factor III, tissue factor)
- PRKCA (protein kinase C alpha)
- TRIO (trio Rho guanine nucleotide exchange factor)
- NAMPT (nicotinamide phosphoribosyltransferase)
- SEMA3A (semaphorin 3A)
- LPP (LIM domain containing preferred translocation partner in lipoma)
- PDE4D (phosphodiesterase 4D)
- DST (dystonin)
- HMGA2 (high mobility group AT-hook 2)
- AGAP1 (ArfGAP with GTPase domain, ankyrin repeat and PH domain 1)
- TSC22D2 (TSC22 domain family member 2)
- HSP90B1 (heat shock protein 90 beta family member 1)
- ASPH (aspartate beta-hydroxylase)
- ESYT2 (extended synaptotagmin 2)
- MACF1 (microtubule actin crosslinking factor 1)
- TBC1D22A (TBC1 domain family member 22A)
- MMP7 (matrix metallopeptidase 7)
- PICALM (phosphatidylinositol binding clathrin assembly protein)
- ARHGAP32 (Rho GTPase activating protein 32)
- FGD6 (FYVE, RhoGEF and PH domain containing 6)
- CTNND1 (catenin delta 1)
- BCAT1 (branched chain amino acid transaminase 1)
- RBPJ (recombination signal binding protein for immunoglobulin kappa J region)
- PDLIM5 (PDZ and LIM domain 5)
- THSD4 (thrombospondin type 1 domain containing 4)
- SLC7A11 (solute carrier family 7 member 11)
- TM4SF1 (transmembrane 4 L six family member 1)
- HELZ (helicase with zinc finger)
- CCNY (cyclin Y)
- KMT2C (lysine methyltransferase 2C)
- RAD51B (RAD51 paralog B)
- MBOAT2 (membrane bound glycerophospholipid O-acyltransferase 2)
- FHIP1A (FHF complex subunit HOOK interacting protein 1A)
- KDM3A (lysine demethylase 3A)
- ZFAND3 (zinc finger AN1-type containing 3)
- RAB1A (RAB1A, member RAS oncogene family)
- BRIP1 (BRCA1 interacting DNA helicase 1)
- ZC3HAV1 (zinc finger CCCH-type containing, antiviral 1)
- GSK3B (glycogen synthase kinase 3 beta)
- AP2B1 (adaptor related protein complex 2 subunit beta 1)
- UBA6 (ubiquitin like modifier activating enzyme 6)
- KDM5B (lysine demethylase 5B)
- MCU (mitochondrial calcium uniporter)
- RASA2 (RAS p21 protein activator 2)
- ATXN1 (ataxin 1)
- CTNNA1 (catenin alpha 1)
- VCL (vinculin)
- SLCO3A1 (solute carrier organic anion transporter family member 3A1)
- RAB7A (RAB7A, member RAS oncogene family)
- SMYD3 (SET and MYND domain containing 3)
- RCOR1 (REST corepressor 1)
- RRBP1 (ribosome binding protein 1)
- HPCAL1 (hippocalcin like 1)
- AP3B1 (adaptor related protein complex 3 subunit beta 1)
- OGA (O-GlcNAcase)
- NT5C2 (5'-nucleotidase, cytosolic II)
- SLC6A14 (solute carrier family 6 member 14)
- CNOT2 (CCR4-NOT transcription complex subunit 2)
- PCDH7 (protocadherin 7)
- FOXO3 (forkhead box O3)
- PFKP (phosphofructokinase, platelet)
- NUMB (NUMB endocytic adaptor protein)
- HSPG2 (heparan sulfate proteoglycan 2)
- ANKRD11 (ankyrin repeat domain 11)
- RREB1 (ras responsive element binding protein 1)
- RTN4 (reticulon 4)
- CLIC4 (CLIC family member 4)
- ZMYND8 (zinc finger MYND-type containing 8)
- TMSB10 (thymosin beta 10)
- HNRNPA2B1 (heterogeneous nuclear ribonucleoprotein A2/B1)
- YEATS2 (YEATS domain containing 2)
- CMIP (c-Maf inducing protein)
